Dehydrocholate
Homo sapiens, Enrichr library LINCS L1000 Chem Pert Consensus Sigs

Set type: genes differentially expressed after treatment with a drug or compound
Resource: https://maayanlab.cloud/sigcom-lincs/#/Download

Up-regulated or higher (247):
ECT2 FABP6 PRKAR2B ITPR1 RHOBTB1 IGF2BP3 ANXA3 PDGFC SCUBE2 GMNN THBS3 CLTB TNNT1 QSOX1 TSPAN8 GNG11 SEMA6A EPS8L1 PTGER3 LIMS1 PLIN1 SPOCK1 CST1 LRRFIP1 LBH
RNF167 PFKP TKTL1 DMD DHRS11 YEATS4 ALDH1A2 AK4 CKLF LEFTY1 SLC3A1 MATN2 TFF1 AMIGO2 LASP1 PDE9A GREM1 MDK CARD10 TRPM4 TSPYL5 TRIB2 ZNF652 EGFL6 MTCL1
GRB7 BTBD3 ERBB4 SRC TIMP1 CD1B TLE1 MICAL2 PIN1 KRT19 SCGB2A2 GATA6 ITGA3 MSMB DKK3 GPNMB PRAME DEGS1 NFE2L3 GOLIM4 NPIPB3 PCGF2 EXOC2 EDIL3 CASP2
GGTLC1 MEIS2 CNIH3 LAMP5 PTH2R BEX1 UPK1B CST2 DDX10 TESC NPY1R COL15A1 ADO TWSG1 MID1 F3 CCND1 ORC6 MYH11 BST2 KDM3A HDAC7 CD58 POSTN NRP1
STAR TPM4 SPINK1 LDHB NUP107 ASAP1 PDCD5 BDNF DCTPP1 CDH2 STK39 ALCAM MNAT1 SPARC UCHL1 PPBP TMEFF1 RFNG COL4A5 NETO2 PTHLH FABP5 LAMB1 SPDEF KIF5C
SCD5 PTGS2 EYA2 FABP4 MAMLD1 PDZD2 DLK1 UBL5 TCN1 MECOM NDUFA7 MUC13 CDK1 USH1C COL4A6 MYRF SCG5 PPFIBP1 TGFB2 REG1A KIF14 EEF1E1 THBS1 NPTX1 SLC6A14
RRAS2 SMS ADIPOQ TM7SF2 CAST PTPRK GALNT2 CD320 CXCL14 GPRC5A PRELID3B INHBA TRMT2B RRS1 PLAT ANXA10 AURKA MXRA7 MYL9 EPB41L1 CADM1 ASAP2 FKBP1B PFDN4 WIF1
TSPAN1 CTSC GPRC5B MMP12 IFT81 METTL5 RELN PCNA SNRPB2 TFPT FMO2 SPDL1 ACTA2 SERPINB6 CALB1 GDF15 EIF4E2 PSCA SPAG16 PRKCA ELF3 ADGRL2 LSM5 SRPX2 FHOD3
CST4 TUBB6 CDR2L GFRA1 SLC16A1 THBS4 CDKN2A TMEM164 PLXNA1 MPC2 OXTR EGR2 CCND2 LMO2 CAMK1 EPCAM GINS1 HOXC6 ISL1 FBXO11 PMEPA1 SLC6A8 LAMA5 PALLD TIMM13
TFF2 PTGER4 SRI PTGIS EMP1 SRGN MUC5AC TNNI3 HK2 RBP1 ADRB2 RAB21 SEMA3C DACH1 CLIC1 RASA4 GRWD1 HAT1 TFPI2 ALDH1A3 PLEKHJ1 RGS13

Down-regulated or lower (244):
CHI3L1, FCER1G, ABITRAM, HHEX, MYO1F, ACOX2, MAOB, CCL20, BSPRY, CA2, SC5D, KYNU, MSRA, BAG3, OXA1L, PSMD2, MAGED1, STAB1, MB, FKBP11, HLA-E, EFNA1, MUC5B, CAMP, SELL,
ZNF468, ERLIN1, PCP4, C1QA, FABP7, CAPN3, LCN2, SMAD1, GADD45B, ADAMTS1, FGG, DNAJB9, CD27, GPRASP1, AZU1, SEMA4C, HLA-F, TES, TNIP1, CCR7, FNDC3A, CCN2, KRT6B, CLU, CBX7,
S100A8, KLK13, CEBPB, APOD, IL7R, IFI44, PI3, CYB5R1, KLHL9, MX1, TMEM176B, NID2, MSRB1, CHMP4A, SERPINB4, ITGB2, RGS2, GOLGA4, SOD2, POU2AF1, DNAJB14, DNAJB1, VSIG4, SERPINA3, CDC20,
HDAC5, SAMSN1, ZNF586, S100A14, NMRK1, RRAGD, RNASE2, PFN2, VPS28, HLA-C, SUSD6, LXN, LYPD3, KRT16, MGP, HLA-B, HSPA6, WDR7, SARAF, TMEM176A, CD163, KCNJ2, LCK, APOBEC3B, ELANE,
DDIT4, PERP, CTSG, IFITM2, NR2C1, GPATCH8, TOB2, CLDN10, IL2RB, LY96, MAPK6, ROBO1, CD14, IFI44L, RIDA, KRT14, ERLIN2, GSTA4, S100A7, HERPUD1, MPZL2, IMPA2, TOGARAM1, MTUS1, TYMP,
S100P, SMPDL3A, DHCR7, CD93, SELENBP1, EVI2A, ZNF331, SNCAIP, DYNC1LI2, FOXJ3, CXCL10, ST6GAL1, NGRN, IRF6, SAA4, TDO2, HBB, SERPINB1, PSMB4, IFIT1, TFPI, PGF, RNF130, PTPN3, HP,
C4BPA, MS4A6A, KRT6A, C1QB, ATP6V1C1, KLF10, ADA2, CHST15, ZBED2, PRG2, MAN1C1, EIF3H, SERPINF1, PRPF4, IL10RA, LY6D, MAPKAPK5, EN1, SIGLEC1, S100A12, ADAM28, MS4A4A, UQCRC1, S100A9, GPX3,
CEP57, PLPP3, NUPR1, CSRP1, SLC43A3, LTBP3, ZIC1, HMOX1, SQSTM1, NINJ2, PRTN3, TIPARP, ALDH7A1, NEU1, CCNB2, NINJ1, ST3GAL5, SERPINA1, DUSP5, LTA4H, RAD23B, TMEM45A, CXCL9, PROM1, SRPRA,
DUSP22, SH2B3, SELENOP, VPS13B, RHOB, KLF2, COL6A2, CYCS, TXNDC9, GOT1, CDC25B, KLK11, PLK2, LPAR6, SPEN, CD302, VPS72, POR, REV3L, ANKRD12, CLCA2, CRYBG1, TSC22D3, PEG3, CHPT1,
ACSL1, NXF1, CYBB, CTSK, REEP5, TTC39A, NXN, EPHX1, PTX3, DCP2, SLPI, LTF, TLK2, STUB1, RCAN2, DEFA4, TRAF3IP2, MED13L, CP
